Tcf12 KO mouse GSE27402 sample 2168
Mus musculus, Enrichr library Gene Perturbations from GEO

Study: GSE27402
Set type: genes differentially expressed after knockdown, knockout, mutation or overexpression of the named gene
Resource: http://www.ncbi.nlm.nih.gov/geo/

Up-regulated or higher (351):
Hadh, Osbpl2, Cnih1, Rcc2, Gpx1, S100a9, Fh1, Selenoh, Pold1, Hspa8, Lcp1, Bag1, MARC2, 5031439G07Rik, Ndufa6, Uqcrc1, Cfdp1, Arl6ip4, Tkt, Pepd, Erp29, Cycs, Ngp, Cox4i1, Rpa1,
Grpel1, Atp6v0e, Tecr, Aprt, Lipt2, Rps24, Acat2, Scand1, Ndufv2, Rpl10, Rbbp7, Ndufa9, Ifitm1, Myl6, Fasn, Naxe, Dnmt1, Snrpd2, H2-DMa, Ddb1, Tuba1b, Uqcrb, Bzw2, Llph, Snrpb,
Cdk4, Nedd4, 1700123O20Rik, Glod4, Ear2, Mcm7, Hsp90aa1, Pcbp1, Hspd1, Dtnbp1, Rac2, Ccz1, Tpi1, Pfn1, Tcp1, Slc25a4, Phgdh, Rpl32, Eno1b, Flt3, Cd34, Rplp0, Gm12508, Psmc3, Impdh2,
Naca, Tmem160, Vdac2, Flii, Ctnnbl1, Rpl19, Sh3bgrl3, Sap30, Pcbd2, Mrps16, Atp5f1e, Eif3k, Cct7, Rnaseh2b, Gnl3, Ltf, Lrrc45, Gars1, Arhgdib, Rnaset2b, Polr2c, Arhgdia, Hirip3, Nup85, Mrpl16,
Phf5a, Ftl1, Sptssa, Eef1d, Rpl14-ps1, Txn1, Pdcd6, Ppp4c, Psmb5, Ndufa12, Zfp422, Selplg, Lars1, Tk1, Fth1, Atp5f1b, Dctpp1, Rpl38, Tap2, Tubb5, C1qbp, Rtca, Nelfe, Prdx2, Polr2b,
Edc4, Rars1, Tmem41a, Rnh1, Prpf8, Gm3579, H3f3a, Uqcr11, Xist, Ndufs7, Ppa1, Pgp, Syce2, Rfc5, Rpl41, Siva1, Lgals1, Hmga1b, Atp5po, Sash3, Rps15, Pfdn6, S100a8, Ctr9, Impa2,
H3f5, Actg1, Nup37, Snx3, Cope, Uqcc6, Sod1, Fdx1, Gpx4, Rpl36al, Rpl36a, Hnrnpab, Eif4b, Slirp, Edc3, Mpo, Eif3i, Eprs1, Rps2, Atp5pf, Rps18-ps6, Nudc, Hspa5, Rplp2, Gpi1, Acot7,
P4hb, Abhd11, Gnb2, Rab5if, Serpinb1a, Mrps12, Atp5me, Gm16374, Selenbp1, Nhp2, Slc25a5, Irf8, Camp, Rps3a1, Slc25a12, Atp5f1a, Nop10, Srm, Nt5c, Phb2, Park7, Rps27a, Rplp1, Hnrnpm, Odc1,
Pgls, Tmem229b, Pole, Hbb-b1, Rpl11, Nrros, Sfxn1, Rps7, Rbm17, Hsp90ab1, Hint1, Ahcy, Mn1, Gm6402, Rpl10a, Nme1, Hspe1, Nup210, Gmnn, Gm10269, Hmgn2-ps1, Pabpc4, Cdk6, Ppia, Eif3h,
Pebp1, Emp3, Smyd2, Btaf1, Il18r1, Cd44, Ly86, Fbl, Dcaf13, Atp5f1c, Nme2, Anp32e, Rpl3, Psma5, Nop56, Med11, Rps9, Eif3d, Eif2s3x, Gpr171, Ezh2, Msh6, Psmc4, Rpl18a, Wdr74,
LOC100504949, Sdc1, Ranbp1, Rpl6, Eef1a1, Cdt1, Gapdh, Hpf1, Mcm2, Isyna1, Eif4a1, Gabarap, Prdx1, Rxrb, Rps17, Ube2a, Emb, Rangrf, Tipin, Pkm, Vcp, Ppib, Idh3g, Lactb, Mcm6,
Etfa, Arln, Mif, Npm1, Zkscan17, Rpl13a, Atp5mc3, Pdap1, Mrpl4, Polr2l, Ybx3, Myc, Paics, Fen1, Pcna, Ptprcap, Pafah1b3, Grn, Gtf2b, Aurkaip1, Oxct1, Ssrp1, Mcm4, Mcm3, Actb,
Psmb2, Uchl3, Tmsb4x, Rack1, Eif3b, Guk1, Cox5b, Swi5, Rpl4, Psmd2, Fau, Hba-a2, Ran, Gm8096, Nsun2, Oaz1-ps, Sdhb, Rpl18, Rpl34, Mpeg1, Psmb4, Phc2, Eif6, Suclg1, Rpn1,
Ptma, Pcbp2, Gtf3a, Taldo1, Rps6-ps2, Bex3, Psmb3, Atp13a1, Timeless, Ech1, Ddx39b, Lsm4, Gstp1, Magoh, Cdc123, Dap3, Rbmxl1, Itga4, GM3601, H2ax, Mdh2, Ppp1ca, Ybx1, Cks1b, Atad3a

Down-regulated or lower (249):
Rbbp4, Ythdc1, Tma7, Arglu1, Iqgap1, Blnk, Trp53inp1, Igfbp4, Ptprc, Rpl17, Luc7l2, Ddx17, Tmem230, Atp6v1d, Ss18, Tpm4, Stt3b, Ctss, Hoxa9, Rfx7, Rpl22l1, Rpl31-ps12, Ifi47, Cct2, Srrm2,
Dntt, Rpl7a, Rps21, Rnf166, Cd164, B2m, Matr3, AI451458, Mndal, Alox5ap, Tcf4, Uba52, LOC100505027, Rpl13, Eef2k, Ifi203, Rps11, Bms1, Klrd1, Zcchc7, Ifi204, Nlrc5, Chdh, A130071D04Rik, Cstf2t,
Rps20, Tpt1, Eif4a2, Cd52, Jtb, Gimap8, Ivns1abp, Basp1, 5930436O19Rik, Tspan13, Gm13430, Pabpn1, St8sia4, Dhx15, LOC552911, 6820431F20Rik, Ndufa13, Lrwd1, 2610319H10Rik, Dvl1, Atp6ap2, GM20120, Rpl28, Stk10, Gltp,
Atf1, 8430437O03Rik, Dgkz, Rpsa, Tsc22d1, Abhd4, Paip2, Ppp2ca, Ptp4a2, D5Ertd255e, Rcsd1, Notch1, Rpl35, Bloc1s2, Sirt3, Luc7l3, Macroh2a1, Cmah, Akirin1, Rpl23a, BC094435, Plac8, Morf4l1, Ccm2, 9630010G10Rik,
Ppp1cc, Mrpl22, Actr3, Coro1a, Atp5pb, Il18, Rps13, 5830427D02RIK, B230214O09Rik, Calr, Celf2, Sec11c, Malat1, Zfp207, Rps8, Satb1, Crip1, Vdac3, Camkk2, Oaz1, Zscan26, Pam16, Snx17, Srsf5, Saraf,
Adgrg3, Msi2, Rps28, Lbr, Sdf2, Erdr1x, Nfkbia, Gm10268, Sulf2, Daxx, Gm12481, Rps4x, Ppp2r1a, Ctu2, Cntd1, Rpl36, Rps23, Il7r, Fkbp3, Chmp4b, Hnrnpa2b1, Coxfa4l3, Ndufb11, Uba7, LOC100504120,
Larp4b, Myb, Pnp, Cdk19, BC035044, Gdi2, Gm3373, Shcbp1, Actl6a, Selenop, AI467606, Hp1bp3, Nherf1, Srsf6, Pde2a, Rag1, Tent4b, Rps14, Ago1, C230085N15Rik, Smim15, Zmiz1, Rbm5, Eid1, Zfp871,
Pisd-ps1, H2-T23, Xbp1, Sumo2, Ubc, Rpl9, Jarid2, Elf1, Bptf, Mat2a, Ccnl1, Cnp, 5830407E08Rik, Rpl26, 5330406M23Rik, H2-Q7, Tgtp1, Arl3, Rpl27a, Rpl39, Shisa5, Gm10335, LOC75771, Lsm3, LOC630855,
Tmsb10, Zc3h11a, Mknk2, Rpl23, Pisd-ps3, LOC552902, A130001G05Rik, Med13l, Taf9-ps, LOC100503055, Fbp1, Gm10482, Ttc13, Thoc2, AW112010, Rpl31-ps17, Ero1a, Ccar1, Sdc4, Cox7a2l, Kbtbd11, Hhex, Wnk1, Frmd6, Calm2,
Plcg2, Rps25, Pten, Slc25a3, Nisch, Clk1, Il17re, Hnrnpa0, Plekha2, Vpreb1a, Chst15, Fhip2b, Rps12, 2310050P20Rik, Morf4l1-ps1, Serinc3, Rps6-ps4, Rps26, Xrcc6, H2bc4, Smarcd2, Hmga2, Rps29, Rps27rt
